Gene list: ETV1
Organism: Homo sapiens
Source: Harmonizome dataset LINCS L1000 CMAP CRISPR Knockout Consensus Signatures
Set type: gene perturbation
Association: gene-gene associations by differential expression of gene A following perturbation of gene B
Measurement: gene expression by L1000 assay
ets variant 1. This gene encodes a member of the ETS (E twenty-six) family of transcription factors. The ETS proteins regulate many target genes that modulate biological processes like cell growth, angiogenesis, migration, proliferation and differentiation. All ETS proteins contain an ETS DNA-binding domain that binds to DNA sequences containing the consensus 5'-CGGA[AT]-3'. The protein encoded by this gene contains a conserved short acidic transactivation domain (TAD) in the N-terminal region, in addition to the ETS DNA-binding domain in the C-terminal region. This gene is involved in chromosomal translocations, which result in multiple fusion proteins including EWS-ETV1 in Erwing sarcoma and at least 10 ETV1 partners (see PMID: 19657377, Table 1) in prostate cancer. In addition to chromosomal rearrangement, this gene is overexpressed in prostate cancer, melanoma and gastrointestinal stromal tumor. Multiple alternatively spliced transcript variants encoding different isoforms have been identified. [provided by RefSeq, Aug 2011] (NCBI Entrez Gene Database, 2115)
Link: https://ncbi.nlm.nih.gov/gene/2115

Increased expression (250):
FAIM, LSM5, S100A8, AQP3, PPBP, PXDN, GAPDH, PRDX2, TSPAN13, ABHD4, ABHD6, CRABP2, SLC5A6, S100A10, SLC6A8, DNTT, CEMIP, CD200, MBOAT7, ABCA8, ADIPOQ, DSP, ARID4A, EFEMP1, PIK3C2B,
NELL2, GNAS, LXN, KRT19, CXCL12, PCNA, LGALS3, SSBP2, HACD1, CSTA, POLR2D, KRT18, OBSL1, SCD, SCGB2A2, RAD23B, SERPINA3, EGR2, CENPE, CLDN7, GPX3, PITX1, RFC5, IFITM1, GATA6,
SCNN1A, IFI16, ANG, CA4, CALB2, STK10, CHI3L2, ST6GAL1, EDN3, BAMBI, PCLAF, SERPINE2, PHLDA1, SELENOP, PRF1, SERPINA1, CGRRF1, ARHGAP44, PLOD2, SLC26A3, THBS2, GNLY, FABP4, MPZL2, SYBU,
ADORA2B, BAALC, ABLIM1, SPRR3, TNNT1, LRRN3, LMO2, C3, HACD3, SELENBP1, CEP70, CLIC5, LAPTM4A, UFM1, ZFP36L2, TM4SF1, MCAM, CYP1A1, NEFH, GABRE, LPAR6, MRPL33, FHL1, DDAH2, HACD2,
EXT1, PDIA6, EIF5A, CLCA4, CCK, SELL, IL32, PDIA3, HSPA1A, SLPI, TFRC, SSR4, NEK7, OPN3, CRYAB, OXTR, ARHGEF4, ARHGEF3, EPB41L4B, PI3, SLC25A24, CASP7, G0S2, SLC35G2, FKBP5,
SEZ6L2, CHGB, MKNK1, DDR2, GREB1, SPON1, PLIN2, NPY1R, CCN2, CLTB, SLC6A14, STOM, NR2F2, CYP1B1, PF4, SLC2A3, ATP1B3, RCN2, CFI, RAB21, MAOB, KRT14, NRN1, TYROBP, SERPING1,
RNASET2, KLK6, OSBPL8, ANXA2, VLDLR, ADIRF, PAX5, MCOLN1, TCF7, CCNG1, BPIFA1, XIC, RTN1, CXCL13, CSF1R, RGS4, HBD, ADH1B, LTB, PCSK1, HBEGF, PLA2G12A, ADCY7, GJA1, EIF5B,
ARPC5, NUSAP1, CLDN8, RELN, MEG3, CLCA1, HSPA12A, NSG1, C6orf62, LUM, S100A14, ADA, SLCO2A1, RLN2, ACAA2, JUND, SH3GL3, TIMP1, ADGRG2, CEACAM7, ANP32E, STAB1, STMN2, COX7A2L, GMFB,
TOX, ALDH5A1, COL6A1, ARPC3, AMPH, KLHDC8A, RALGDS, ZG16, ASPM, SLC6A15, TUBA1A, VCAN, AQP1, GNPTAB, GDI2, GABRP, PLA2G2A, MAN2A1, LMCD1, CCNB1, NETO2, FASN, TCTA, CDKN1B, SOX10,
HS3ST1, SLC22A5, NAP1L1, NMU, PDCD4, SLC7A5, KRT23, RGL1, PXMP2, GSTA4, NDRG2, SPINK4, KDSR, ANXA1, SPINT2, XYLT1, SDF2L1, MYT1L, PPP2R3A, TMED7, FZD4, BLVRB, EIF4B, CA12, MYH10

Decreased expression (246):
AGR2, H2BC12, MAGEA3, PFKL, IDO1, RPS4Y1, CXCL9, TNFAIP2, FAM13A, ETV1, TPSAB1, DYNLL1, THY1, MAP7, CXCL10, CLGN, DDAH1, SPRED2, ALDOB, HMG20B, PLAU, GATA2, FBN2, ANO1, FGFR3,
MAGEA12, MYB, TOX3, COL9A2, CPVL, GPX2, S100P, DMXL2, SPRY2, PLAT, LGR5, BCHE, PLPP3, RABGAP1L, MYH11, CRISP3, ABCC4, ACSM3, PLPP1, SPINK1, NEAT1, RC3H2, GNA11, PBX3, AZU1,
DUSP5, NACC2, ARHGEF2, LRRC17, EMP3, PRTN3, PPP1R14B, TSPAN8, P4HTM, NAV3, LYN, APBB2, RAB38, CD38, DGKD, MAST4, RTN3, CPA3, NANOG, IDE, TYRP1, GSTM3, CRYM, BTG1, MGLL,
TBC1D8, GUCY1A1, ELANE, EFNB2, KYNU, ARG1, CMAHP, ALCAM, CD9, H2BC5, GALNT7, PRG2, DGLUCY, SLC43A1, IRS1, MMP12, CCP110, CTSK, LRIG1, CTBP2, H2BC9, CHAC1, STC1, ITGB4, GREM1,
DSC1, THAP9-AS1, HLA-DMB, PWP2, TMC5, ADAM9, PDGFRL, SEC16A, CD44, CXCL11, FAM117A, BTBD3, SF3B2, DEPTOR, SLIT2, GSTA1, PDE10A, GPR88, BIRC3, DUSP10, PLCB3, MMP13, ACTG2, UBR7, TNS3,
SLC4A4, CYP2E1, FRY, BCL2A1, MNAT1, PIPOX, PSD3, MFHAS1, FGL1, COL15A1, DIAPH2, FOLR1, PEG10, C4BPA, CSF2RB, AKAP8, JUP, CLC, FBN1, GATM, SCG5, TDO2, CSRP3, ATF3, UBR4,
SOX13, MICALL1, EML1, DPF2, CCND1, MMP1, SOCS1, EFHC1, RNF19B, MYCL, STK26, RAMP1, SPAG9, LAMA5, GARS1, COL4A5, HIPK3, PPIE, TMEM47, HIP1, PFKM, KLF5, FOLH1B, TSPYL5, ATP2B1,
MPHOSPH6, PMP22, PTPRD, DDX42, TPTE, NCDN, DPT, ZEB1, IFI44L, IPO13, MET, SSX1, SETD5, EAF2, MGAM, DYNC1LI2, VPS37C, GSDMB, GEM, HDAC9, MACROD1, CCDC92, MAFB, PRUNE2, HABP2,
TBC1D1, ALOX5AP, TFF3, BID, BNC2, SAV1, GATA3, C21orf91, GTPBP1, CADM1, PER1, RGS16, PLXNB2, DNMBP, ARL4A, NXF3, PUDP, CDK14, TSPAN12, NAXD, RNPS1, PRKCSH, TPPP3, PLXDC1, TTC17,
FTH1, ABL1, RPS6KA3, SLC43A3, TNFRSF17, SMTN, PSAT1, NQO1, DAPK1, KLF9, FOXF1, GAREM1, PHIP, SIX1, HK1, XPNPEP2, ENO3, HMGN3, ANXA10, AUTS2, PAN2
